# Increased resistance to  suppression of T-cell proliferation in Primary T-cells, CD4+CD127lowCD25+ Treg cells 1 Ratio of effector cells/target cells

Organism: Homo sapiens
Source: BioGRID ORCS
Library: Brunello (human) (CRISPRn, knockout, Cas9)
Format: Pool, positive selection
Genes scored: 19362
Analysis: Z-score based on MAGECK score
Hit criterion: Score.1 (ZLFC) > 1.54
Study: Carnevale J (2022), PMID 36002574

KO of the hit genes results in increased proliferation of T-cells even in the presence of suppressive conditions (Treg cells)

Hits (895):
TMEM222, CDKN1B, CBLB, CHL1, CYC1, SIT1, MCTP1, DMAC1, OR56A5, CD5, MAPKAPK3, RASA2, CT47A3, ZBTB7A, SERPINB13, ABHD18, RGS6, CLCC1, SOCS1, ARHGAP15, UBA6, OR8H2, CD68, SMIM1, FBXW7,
MORC1, ALDH5A1, AKTIP, MIX23, SOX1, DLX1, ZDHHC17, B3GNT3, CAMSAP3, CYP4F3, BET1L, TMSB15A, NDUFB10, H2AC7, RNF7, SHOX2, ABCA2, IL5, KISS1, PEBP1, CEP350, PTPRZ1, HOXC8, GLRX, FOXD1,
KYNU, NANP, PNPLA7, DGKA, ADGRA3, ARHGAP42, COPS9, KDM4B, MDP1, OR2M2, SLC35E4, USP17L25, STYK1, NHSL2, DOK2, YY1, ISLR2, SLC17A3, SIGLEC15, ZNF267, DONSON, DHX29, MBD5, ODF2L, AMBRA1,
GET4, NDUFB11, ANKRD28, PARP14, TLR10, OPTC, IRF2BP2, HLA-DPB1, NANOG, UBE2F, HTR3B, FILIP1, PROK1, CHKA, MINAR1, RXFP3, OARD1, USP17L22, SLCO4C1, TFPI, DYNLT4, SPINK5, CDK11B, RNASE3, CUZD1,
PARP12, ACTA2, ATP5F1A, C1orf210, CUL4A, GARIN6, PLEKHA3, DCPS, USP9X, BIRC6, ADA2, TRIM39, ABR, CMTM2, AMIGO2, SETD6, DNAJC21, ESYT2, H2BC14, ZBTB32, CLLU1-AS1, ISCA2, HINT1, RRM2B, AGBL5,
RPS19, KLRG1, MARS2, ZNF430, FIBP, MTRNR2L1, AWAT1, XYLT1, AK5, SLC22A23, FAH, PTK6, EEIG1, TNNT2, TMOD1, PAX5, PLCL2, METTL21C, PZP, TNFSF12-TNFSF13, PFKL, MGARP, ZBED8L, SDC4, CAMK2A,
GALP, HEXB, ATP5F1B, AGPS, NFKBIA, PLAT, UCHL5, LGI2, MLLT6, COBLL1, TG, OR10A7, APOBEC3A, OR51V1, SEMA3G, UBASH3A, NDUFC2-KCTD14, NIPAL1, RBM5, EDARADD, ZNF446, UBXN2A, RECK, CLIC5, MAP3K13,
RTN3, SMIM11, HTN3, NNT, TRAP1, CABP7, INTS7, DNAJC5, FBXO28, BAIAP2L1, LAMB1, CNTN6, SPMIP4, CCDC8, MGAT3, WDR5, FIRRM, DSC1, SOD1, AQP2, ATXN7L3, TEX28, FOLH1, DCUN1D4, MRPL44,
OR10K2, TMPRSS11A, GNAT3, PSMC1, ARL14EP, OR2T27, PDCD6IP, ADGRD1, TTBK2, LRRC23, KRT20, RHOT2, GRPEL2, GAB3, LARP4B, FMC1-LUC7L2, PRDM1, DGUOK, GRIPAP1, ING1, SCG2, HPN, TATDN3, GMFB, C17orf100,
EPHA3, FUBP1, MYH6, VEGFD, CREG2, CDA, METTL3, HTR4, SEL1L2, RASSF10, CEP70, CD8A, SHROOM4, MAP3K20, METTL24, KMT5A, SANBR, TMC2, MRC2, GSTA1, GRHL2, INPP4B, OR1C1, OXSR1, ZNF319,
BEND7, ARHGAP18, NDUFA7, WHAMM, SUPT3H, HAGHL, SIRT2, H1-5, CITED4, ZNF18, SETD7, MTHFD2L, NDRG3, ARGFX, NUGGC, DEFB125, CCPG1, TRA2A, CMC2, ZFHX3, NDUFB2, PFKFB4, STPG1, RC3H2, ZIM3,
KHSRP, PCF11, TNFAIP3, FANCL, CHP2, MYH15, WWOX, C1orf216, HEXIM1, ATXN3, GAL3ST4, WNK1, PGRMC2, B3GAT3, CCM2, MC4R, PTCH1, C8orf48, TGFBR1, FAM217A, MAP2K2, CNR1, PPP1R1A, CASQ2, ACOX2,
KDM7A, TNIP2, YARS2, RAX2, AGO1, TMEM220, HOMEZ, PTGFR, CTSV, ANXA3, ADAD2, CAMKK2, TMEM116, COLGALT1, KRTAP5-2, NLGN4X, ATP5ME, HSPH1, ADGRF2P, ARHGAP30, NKX2-4, BRD9, PCP4, MAGEA12, BCL6,
GLB1, ERMAP, PCGF1, SLC30A1, KBTBD8, CFAP96, OR5B21, YIPF5, LRPAP1, TKTL1, PADI2, RND1, GCC1, DGKZ, LINC01620, MANSC1, LYZ, OR6P1, NonTarget.CTRL239, ARMCX2, ADCYAP1, POFUT4, KCNRG, NAP1L2, DNAJB14,
ALG1L1P, LRTOMT, PDPN, OR52I1, NPIPA7, FRMD4B, ALDH4A1, ZNF217, UBR4, ANKDD1A, ELOVL5, CRTC3, ZNF257, DPY19L1, SFRP1, TRIML2, ABCD3, TIAL1, LIMS4, USP26, SERINC2, HSFY2, NAXD, NBEAL2, DENND2B,
RNF10, HLA-DRA, TDRD3, LAP3, C20orf202, SLC11A2, TRIM73, COX8C, UXS1, MYH13, DUSP4, ZNF816, AQP9, IL22RA1, ARHGEF16, HSPB2, RNF152, NECAB2, TSGA10, COL8A1, PRPF40B, INSL4, SMC1B, UCN2, OR51A2,
ZNF502, NOX5, SALL1, OR4K1, MAGEA1, CASC3, PKD1L2, IQUB, RADX, PLGLB2, SCAF11, PGAP3, PLEKHS1, IL17REL, SAXO1, B3GNT2, MRPL33, PNMA8A, ZNF212, ENG, SLC30A3, IQCC, SPC24, TTC13, CRYGS,
NPAS4, CRY1, ARIH1, MEF2D, NEURL3, TPP2, PCDHB14, HOXC12, EOGT, ZNF195, UROD, ACVR1B, CACNG1, SLC18A2, ZNF736, RPRD1B, UTF1, NLRP14, FOXE1, LYN, KLHL1, UBE2E2, GABRB3, SMCO3, TRIM8,
ZMYM2, MYEOV, BCL9L, NEIL2, CTAG1B, TEAD4, GLIPR1L1, ADGRG2, PPIG, MGST2, GPR55, TCEAL6, ACTA1, RYR2, RPL39, AMY1C, MRPS35, F13A1, JAZF1, TEX11, EHBP1L1, ZNF415, CEP164, ANKMY2, WNT10A,
MRPL20, PRKAG2, CT45A2, DCLK1, EPHB6, H2AC8, ZNF461, SNX9, HSPA1A, VPS37B, CAMK1G, CENPI, HYCC1, NRXN2, BSN, SPSB1, IRGM, TPTE, OR6M1, IKBKE, HACE1, ASPH, MFSD12, SULT6B1, MMUT,
BCCIP, SLC24A2, CHAC2, RGS1, PICALM, UBXN4, DCAF4L2, GLRX3, DROSHA, ERMARD, SESN3, NHS, TCEANC2, DYNLL2, DDX3Y, NF1, C9orf153, SPRY3, PTGFRN, WDR93, CCDC169, SUGP1, MOGAT2, ZNF438, KCNQ2,
FAM180B, ERLIN1, LY75, IQCH, TDG, ANKRD17, ZFPL1, WNT5B, PLK3, MMP27, TSPYL2, TSR3, CISD1, HIRIP3, H2AC12, DNAH7, FSTL4, SHBG, DCSTAMP, ZNF200, CPLX4, IL33, RNF112, DNAH10, IFNA10,
KANK2, TSC22D2, NonTarget.CTRL216, TIAM2, ARL13A, SLITRK2, MAP3K2, AKT2, MTMR11, DNAH11, CCNYL1, C1QTNF3, GBP6, RBL1, PIKFYVE, RFX7, ADAM18, ZNF749, YTHDF2, SPARC, SLC9A2, LTC4S, OTUD3, EML6, CPB1,
SOX4, TPD52L3, NDUFA10, POMZP3, ZC2HC1A, S100A3, NBPF10, POLB, LAMB4, MS4A5, SLC19A1, SEMA3A, BHLHE41, MRM3, PRSS1, ARIH2, ANKAR, FZD3, CLDN18, ASXL2, GPR108, NYAP1, OSBPL6, PTPRT, RABGAP1,
SKI, CEP20, ELSPBP1, RUFY1, SKA3, DCLK2, RNF114, SF3A3, MMP2, MRPS21, PIERCE1, CEACAM7, CST11, HCCS, SUGP2, FA2H, LAMB3, PRAC2, RGS12, TEX26, DHRS7, MAPKAPK2, ACAD10, ZNF865, NCBP2,
NEDD8, PPTC7, UGT1A9, CYRIB, BNC1, SLC13A3, CCDC127, GRINA, COPS8, SLC6A11, PPP1R3C, ZG16, CDH8, ANKS6, CCDC24, CPXCR1, HCST, SETSIP, PRSS27, LDLRAD4, GPRASP2, ALS2, PDIA5, ZNF138, DEFB112,
HNRNPUL2, AKAP4, TNRC6B, FIGLA, NFKB2, STRADB, PIBF1, SATB1, CSNK1E, LRRTM4, STK26, OR2A5, ZWILCH, SPECC1L, EDEM1, CEP97, NonTarget.CTRL2, ARFGEF3, SF3B4, EDIL3, NFIX, ZSCAN20, CHRM4, KCTD9, UBE2U,
UCHL3, ZNF165, TRIM24, PHF7, POU3F2, ARID3C, ERN2, NDUFB6, HSD17B12, PPP1R3D, H2AC13, LRRC45, SVOPL, GNB1, DEFB105A, PAGE1, OVCA2, SNX18, CELSR3, SMIM9, CXCL9, SYT9, HNRNPA2B1, SLC25A43, PLCE1,
ENO2, TMEM216, MAGEL2, PCDHB7, CFHR2, ADIPOR1, DZANK1, HRH4, SLC16A7, CCDC142, IFI27L1, GOLGA7B, MYO1F, ZDHHC13, C3orf70, LGR4, B3GALT1, TMEM138, OR5AS1, ZNF474, SYNRG, PRSS58, CHCHD2, OR51A7, PROP1,
LRRC40, TMC8, SPAG11A, MAN2B2, COX4I1, RASSF6, CDC42BPB, CEP89, OPRK1, OR8J1, IPO9, SMARCD3, KBTBD2, CUL3, TFF2, SLC35D3, TBC1D3G, GPR45, COG6, CEP295, TRIM32, BCKDHA, CDK18, SPATA31A5, RAD54B,
ZNF552, B3GALT5, DDI1, STRIP2, UQCC5, HECA, RLIM, CLRN2, COX7A2, ACKR3, GFM2, MCF2L, HMGB4, PCDHAC2, MCHR2, SPEF2, IRF1, PKHD1, HCRT, GALNTL6, OR2L13, SERPINE3, FXR1, IRS2, METRNL,
PCDH17, C6orf136, IL1R2, SMARCD1, STARD3NL, KAZN, OR5D14, MAP3K12, LAPTM5, CRISP1, OR10C1, RIBC2, AKAP19, HEY2, STK17B, NCAM1, E4F1, SYBU, STAP1, RIMOC1, NKG7, MRPL51, ABHD6, EFCAB9, HMGN1,
ZNF606, CHST12, GALNT11, NUTM2A, LTA, RAP1B, NonTarget.CTRL213, MBNL1, EXOC8, TAFAZZIN, UQCR10, OR51F1, RAD23B, GARIN1A, ATP6V1B2, COXFA4, AIMP2, ITIH4, CERS4, FMC1, CLSTN3, STMN3, SLC7A7, ACACA, DYNC1LI1,
CRYBA4, DAB2IP, HLF, RUVBL1, VPS37D, ARMC9, TRMT9B, PELI2, RILPL2, GPR39, SFT2D2, DEPDC4, ATP2C1, SLCO1B7, PPP1R13B, ZFYVE16, QPCT, HGF, CMSS1, KASH5, ZNF420, BRI3BP, TRABD2A, TGM4, USP31,
UBE2G1, CASP9, ATP8B4, FGR, MRPL58, SS18L2, CBX3, APOL2, FBXO16, CELSR1, AMHR2, KCNN4, ECT2, CER1, PHTF1, NAA35, RSAD1, P2RY10, INSL6, GPR148, OR4Q3, NDUFS2, ZNF800, ZNF300, BACH1,
MYO19, TTC23, MYZAP, MRPS18C, SREK1IP1, ERC2, BBX, COL4A6, TTL, LIMD2, GJC1, ATP11AUN, ANKRD39, LDB3, F9, IFT38, CDH7, TNFAIP8, MTMR1, KLHL24

Cells: Primary T-cells (T cell)
Setup: T cell exposure, 17 Days, CD4+CD127lowCD25+ Treg cells 1 Ratio of effector cells/target cells
Phenotype: cell proliferation
